# PINK1 KO MOUSE GSE60413 SAMPLE 2271

Organism: Mus musculus
Source: KEA3, kinase perturbations GEO library
Content: genes that change after a single kinase is perturbed (GEO study)

Genes (334):
Pdk4, A230061C15Rik, Syt5, Cdkn2aip, GM20066, 130004C03, Irak1bp1, Qtrt2, Tent5c, Sema4f, Ctla2b, D930028M14Rik, Klk1b7-ps, Hal, Frrs1l, A730009E18Rik, Plscr2, Ddit4, Nanog, D5Ertd798e, 9130009I01Rik, Macc1, Mog, Trim59, BB166591,
C030007I01Rik, Myoz3, 9430041J12Rik, Pcdhb11, Rwdd3, Zfp58, Pcsk1, D930002L09Rik, Pate6, Hsp90b1, 5930405F01Rik, Fosb, Grin2a, GM19651, Gm14743, 4930470H14Rik, Ninl, Prox1, Lamp5, Gpr3, Icam2, Adrb2, Emid1, AU018740, Dleu2,
Cldn8, Cdcp3, Slc18a2, 9530019H20Rik, Ap1s3, Hbb-b2, Olfm4, Ifrd1, 4930432N10Rik, Evpl, Rab40c, 8030445P17Rik, Spata31f1b, Tinag, A230055J12RIK, Coq10b, Zfp456, 4930444A19Rik, Masp2, Gtf2f2, 5730409L17Rik, C030023E24Rik, Mtss2, Pcdhb18, Mid1,
Kif20a, Rbm3, A330076H08Rik, Hk2, Bcas2, Catspere2, E330012B07Rik, B130052P14Rik, Tyro3, A130004G11Rik, Yars2, 3110047M12Rik, Irf2bp2, AA408213, Hspa1a, Siah2, A630057N01Rik, 3110080E11Rik, Pemt, 4933433G08Rik, 9430011C21Rik, Nfu1, C630001G18Rik, D130043K22Rik, B830012L14Rik,
Med9os, B430007K19RIK, Fxyd5, Matk, Kcnmb2, Pou5f1, Kctd15, Cripto, Alas2, LOC100505026, Dlg4, Lipk, Fxyd7, 3930401B19Rik, Tubb2a-ps2, Mettl5os, 1700102P08Rik, C80998, A830010M09Rik, Siah1b, Dnajb1, Cdh7, Qser1, 5430416G10Rik, Ddit3,
Kcnk12, Tdpoz1, Nr4a2, G730013B05Rik, Cdc23, Tbx6, C80258, Pglyrp2, Tm6sf2, Zfp180, A730059M13Rik, 2610306M01Rik, Hspa8, A230056J06Rik, D15Ertd509e, Tmem123, Hmgb1, Msh4, Ext1, Klf4, Kctd16, Ccl27al, Lgi4, Gpr137c, 4921515E04Rik,
Extl1, Crct1, Ntf3, Klf2, 3632454L22Rik, Mup7, Lrif1, Higd1c, Cped1, BC025933, BB086117, Per1, Il33, 8430436C05RIK, A030001D20Rik, Dcaf8l, Dlx1as, Ppfia2, Hnrnpr, Gm5083, Cst12, D130062J21Rik, Cd52, Lrrc4b, Trim13,
Rbm11, Ccnb2, Sowaha, Aldh1l2, D830016K09Rik, Tas2r119, 4930540M05Rik, Slc16a7, Ehbp1l1, Pygl, Slc45a3, 4930554H23Rik, Bend5, Ccdc25, Tpm2, 6330418B08Rik, Prss56, Wif1, Serpinb11, B830008J18RIK, Mrln, Ccdc117, Dusp5, Thbs3, Pla2g3,
Muc15, 2610028L16Rik, 4933428G20Rik, Prkaa1, Fos, Zfp385c, 5830400J07Rik, LOC100040601, Tpm4, Parg, Rnpc3, Idi1, Dusp1, Dhdh, Gjb1, Trim66, D030020J04Rik, D230019N24Rik, LOC100504348, Cpeb2, Mt1, Pink1, 6720407P12Rik, Ppid, Il34,
Hmcn1, Lrrc27, 9130004J05Rik, BC022687, 2610007B07Rik, 1700021N20Rik, Hba-a1, Gimap1, Apold1, Zfp458, Fosl2, 5930409G06Rik, Nr4a1, Ogdh, D530014G21Rik, Homer1, Etnk1, D7Ertd443e, AI314760, Ccl27b, Hnrnpu, LOC552882, Golm2, Stmn1, Strip2,
Gm2223, Clta, Rnf38, 2900064B18Rik, D5Ertd255e, Serinc5, Gm4787, Gm3892, Zfp1006, Clip2, Dusp4, Cebpd, Ccn3, Eomes, Mcf2, 4633401B06Rik, Otx1, Chtf18, D5Ertd121e, 6030422H21Rik, Hspa1b, Ccdc59, A130078K24Rik, Pax4, Gm15472,
B930012P20Rik, C79999, Zfp869, Tnfrsf25, Stac, Mir670hg, Atp4a, Zfp568, Nr4a3, Col6a3, A630035D09Rik, Manf, A030007N12Rik, Syt16, Alg13, Slc1a1, Etv5, Zfp65, 5730411F24Rik, Hsph1, Atp2b4, Phlda1, Gm10699, 9630019E01Rik, Gm9054,
Ido2, Anxa4, Usp38, Zfyve16, Asb14, 2810002D19Rik, Foxp1, 3021401N23Rik, Bend7, Cd2, Slc35d3, Cib3, Sytl2, Hpse, D2Ertd173e, Srsf10, Gm5485, Angptl3, Phex, Amy2a4, Cd99, Cep83os, Tnfaip6, Igfbp3, 7630403G23Rik,
Npas4, Hbb-b1, Gm12669, Rps15a-ps6, Scgb3a2, Ccl11, Gm8203, Rgma, Gucy1a2
